Organism: Homo sapiens
Source: DSigDB
Evidence: expression signature from Connectivity Map microarrays

Down in MCF7 cells (1):
GINS4

Up in MCF7 cells (6):
APP, BHLHE40, HMGCS1, INSIG1, SQLE, LPIN1

Down in PC3 cells (3):
EEF1D, ID3, RPL14

Up in PC3 cells (69):
AARS1 ASNS ATM ATP6V1A C8orf44-SGK3 CALR CANX CCN1 CCNG2 CLIC4 CTH CYP51A1 DDIT3 DDIT4 DLG1 DNAJB9 DUSP5 FGF13 FKBP1A GDF15 GFPT1 GTPBP2 HERPUD1 HMOX1 HSPA5
HYOU1 IFIT1 IFIT3 INSIG1 IRF9 KLHL24 LIMD1 LRRD1 MET MIR612 MT1F MT1X MX1 NCF2 NEAT1 NIBAN1 NIPBL NOTCH2 NUPR1 OGT PAWR PDIA4 PHTF2 PPP1R15A PSAT1
PTP4A1 RNASE4 SCD SEC23A SEL1L SENP2 SGK3 SLC17A5 SLC1A4 SLC4A7 SLC7A11 SQLE TMED2 TMEM156 TMEM50B TRAM1 TRIB3 WIPI1 YWHAE

Compound: desipramine
